# Ependymal Cell-Enriched Genes PMID25700174

Organism: Mus musculus
Source: Enrichr library HDSigDB Mouse 2021
Set type: gene signatures collected for Huntington's disease research
Resource: https://www.hdinhd.org/

Genes (392):
Dpcd Dynlt4 Elmod3 Tgfbr3l Pstpip1 Dnali1 Tchh Lgals3 Cfap70 Serinc2 Col6a2 Saxo4 Cfap45 Per2 Styxl1 Tgif2 Scn7a Sp7 Odad4 Erich3 Crygn Emb Sfrp1 Spef2 Ppp1r42
Mlf1 Cfap263 Spata6 Rfx2 Htr1b Smim5 Rab42 Ccdc122 Dnah1 Ddo Dnah5 Lrrc46 Tctn2 Morn1 Gstt1 Mia Col6a5 Parp16 Rln1 Capsl Ribc2 Trim68 Cfap58 Nppc Otx1
Ttc12 Lrrc71 Ccdc40 Phykpl Jund Rarb Ccdc180 N4bp2 Zmynd10 Col8a2 Hmga2 St8sia2 Cenpo Ubxn11 Dnaaf4 Lrrc74b Spata17 Cetn2 Ptpn21 Cfap69 Mdh1b Mageh1 Plpp1 Slc26a3 Pcolce2
Wdr31 Tmem108 Cfap300 Chchd10 Drc2 Lrrc43 Tmem220 Arvcf Tex9 Kif27 H3c13 Col5a2 Tspan6 Dnai2 Zc2hc1c Sord S100a6 Cfap100 Cd109 Dnah2 Dynlrb2 Ccdc17 Ttll9 C1qtnf5 P2rx6
Anxa11 Iqcg Katnal2 Cfap65 Tekt1 Bicc1 Foxj1 Chek2 Dusp18 Ogn Iqck Smoc1 Tmem107 Tmprss7 Lbp Fam221a Dmpk Cfap52 Plin5 Prdx4 Nphp1 Twist2 Cox6b2 Eppk1 Tubb4b
Ifit3 Cldn1 Cfap299 Ccdc34 Rdh10 Pard6g Morn5 Ruvbl2 Dmkn Fndc1 Dnajc3 Bphl Tmem216 Syt10 Rab11fip4 Klkb1 Fhl1 Sctr Mak Cep128 Dync2li1 Celsr1 Lrrc23 Lratd2 Spag8
Fam216b Ak7 Spata33 Otud1 Sema3b Bace2 Tsga10 Cfap43 Tango6 Xylb Crb2 Fhl3 Xpc Gdf11 Hipk1 Pus7 Odad1 Spag6l Fbln7 Drc3 Upp1 Fibin Gramd1c Zcchc4 Rfx3
Cfap184 Spint2 Col9a1 Klhdc9 Pla2g5 Tob1 Dnmbp H2az2 Ccdc89 Rtl5 Aebp1 Vwa3a Rsph4a Daw1 Nek5 Mns1 Nmb Eno4 Hydin Pawr Ift70a2 Kif26b Tcp11l2 Dnai4 Map10
Dnai1 Stxbp4 Sostdc1 Hmgn1 Cfap54 Igf2 Sec24d Rita1 Ttr Rsph1 Pih1d2 Myo7a Cmtm4 Nin Spef1 Tbcel Tomt Fhad1 Gadd45g Dchs1 Nr1d1 Dnaaf1 Ppil6 Dhx40 Myo5c
Flvcr1 Cimap1b Drc8 Fgd4 Dbi Laptm4a Ccdc30 Stpg1 Lrguk Drc12 Gnai3 Ski Dnah6 Dnaaf19 Stk33 Stk36 Gkap1 Msx1 Dbp Ccdc81 Col7a1 Slc26a2 Lrrc9 Bbof1 Wdr35
Ssh1 Apeh Armc3 Cd55 Pygl Eid3 Cdr2 Rest Acot1 Ace Plagl1 Pde1c Slc43a3 Hsp90aa1 Ccdc87 Oscp1 Kif9 Spag17 Dsg2 Vit Adamts20 Ucma Cfap61 Abca4 Gchfr
Cfap206 Ropn1l Nme5 Lca5 Enkur Il17rc Cnmd Mks1 Slc16a12 Rsph9 Saxo6 Kremen1 Sugct Csad Galk2 Ttll13 Fam227a Drc1 Dnaja4 Trpm3 Wnt11 Catip Efhc1 Kif6 Spata24
Spata6l Slc29a4 Drc7 Plaat1 Socs1 Kl Snrpa Etfa Glb1l2 Fbxo10 Bdh2 Elof1 Rpgr Sulf1 Erich2 Lama3 Akip1 Btbd8 Meig1 Intu Ddx11 Crocc Ttc8 Drc4 Ubxn10
Saxo2 Mybl2 Drc10 Iffo2 Nipal2 Ccdc39 Myb Rhbdd1 Nek11 H4c6 Hspb6 Hspa2 Slc39a13 Krt15 Fbxo16 Clec3b Alms1 Mok Nudc Dnah10 Ung Spa17 Fam78a Flnc Cox7a1
Cimap3 Cfap91 Cnn3 Iqub Hdc Smad5 Ccdc148 Ankrd42 Ccno Cpne2 Lrriq1 Ext1 Cfap44 Dynlt5 Ascc1 Postn Lypla2 Uba6 Adgrv1 Riiad1 Dnah11 Efcab7 Cfap57 Mro Slc22a4
Fank1 Ccdc146 Irak3 Togaram2 Mycbp Col1a1 Prlr Cdkl4 Slc2a12 Dnah9 Cfap126 Ak8 Ttc34 B9d1 Efcab10 Tekt4 Nthl1

Study: PMID:25700174
